Gene list: Cadmium Chloride-66 mg/kg in Corn Oil-Rat-Kidney-1d
Species: Rattus norvegicus
Database: Enrichr library DrugMatrix
Set type: genes differentially expressed in rat or human cells and tissues after a compound
Resource: https://ntp.niehs.nih.gov/drugmatrix/

Up-regulated or higher (328):
Acaa2, Acadm, Acadvl, Acat1, Acsl3, Acsm2, Acyp1, Adora3, Auh, Ahcy, Aif1, Akt1, Anapc2, Ankrd13c, Anp32a, Anpep, Anxa1, Arf4, Arfgef1, Arl6, Atp5mc1, Atp5mf, Atp5po, Bag3, Baz1b,
Bex3, Bkgd, Bola1, Bpnt1, C1h11orf58, Camk2n1, Cand1, Canx, Capn15, Ccl6, Cd74, Cdhr5, Cdipt, Cdkn2c, Cdv3l1, Cela1, Chchd3, Chd1l, Chmp5, Chordc1, Chpt1, Chst10, Cltc, Clybl, Cmbl,
Cnn3, Col4a1, Col6a3, Commd6, Commd8, Comt, Cp, Cr1l, Cs, Cubn, Cxcl12, Cyp2e1, Dcn, Ddc, Dgkg, Diaph1, Dnmt1, Dnpep, Dpp4, Dynll1, Dynll2, Eif3h, Eif4a1, Eif5b-ps1, Enpep,
Enpp3, Ephx2, Eps8, Esd, Etfb, Fahd2a, Fbln5, Fbp1, Fhl1, Fn3k, Fth1, Furin, Fxyd2, Gchfr, Gclm, Ggh, Gk, Glb1, Glod5, Gpm6a, Gpx3, Gsr, Hadh, Hand1, Hddc3,
Hdip1, Herpud1, Hmga2, Hmgb1, Hmgn1, Hnrnpm, Hp1bp3, Hprt1, Hrg, Hsbp1, Hsd17b10, Hspa5, Hspa8, Hspe1, Ibsp, Id1, Id3, Igfbp3, Igfbp5, Il33, Inmt, Ip6k1, Irak1, Ivns1abp, Kank1,
Kctd6, Kdelr1, Kdelr2, Kiaa1191, Klc1, Kmo, Kmt2b, Krt7, Kti12, Lamp1, Ldhb, Lmbrd1, LOC100125365, Lrpap1, Lsm5, Lypla2, Manf, Mfn2, Mgp, Mgst1, Micos10, Mif, Mmp2, Mrfap1, Mrpl27,
Mrpl30, Mrpl50, Mrpl9, Mrps30, Mrps35, Msrb1, Mterf4, Mtss1, Mxd4, Myh9, Nat8f3, Ncbp1, Ndfip1, Ndufa3, Ndufa5, Ndufb10, Ndufb11, Ndufb5, Ndufb8, Ndufs2, Nedd4l, Nfib, Nid2, Nlgn2, Nme2,
Nomo1, Npc2, Nptn, Nr1d2, Oaf, Odc1, Os9, Osgin1, Pabir1, Pacsin2, Pah, Pamr1, Park7, Pcca, Pccb, Pck1, Pdcd2, Pecr, Perp, Pgcka1, Plaat3, Plac8, Plbd2, Pmp22, Pmpca,
Pnpla2, Popdc2, Ppp1r1a, Ppp2ca, Prkar2a, Prlr, Psma2, Psma5, Ptcd3, Pum2, Pxmp2, Rab29, Rab5if, Rapgef5, Rbbp7, Rbm39, Rbm8a, Ren, Rere, Retsat, Rfk, RGD1561181, Rhcg, Rida, Rnasek,
Rnaset2, Rnf128, Rnf130, Rnls, Rpl10, Rpl10a, Rpl12, Rpl23, Rpl32, Rps10, Rps11, Rps15, Rps17, Rps19, Rps20, Rps3a, Rps5, Rps6, Rps8, Rpsa, Rreb1, Rsl1d1, Sdc2, Sdcbp, Sdf4,
Sec11a, Sec23b, Selenof, Selenop, Sephs2, Serbp1, Sft2d2, Shmt2, Sik1, Slain2, Slc30a9, Slc38a2, Slc4a4, Slco2b1, Smad5, Smim7, Smim8, Snrpel1, Sod1, Son, Spag9, Sparc, Sparcl1, Spop, Spp2,
Sptlc1, Srsf11, Ssna1, St3gal6, Stard7, Stmn1, Stt3b, Suclg1, Sult1a1, Sult1c2a, Sypl1, Tacr1, Taf4, Tagln2, Tbca, Tceal9, Tcp1, Tent4b, Tff3, Tgoln2, Tm9sf2, Tmed9, Tmem14c, Tmem150a, Tmem248,
Tmem252, Tmem50a, Tnfsf12, Tns1, Tollip, Tomm20, Top1, Tpd52l2, Tpt1, Trak1, Trappc13, Tsc22d3, Uba2, Uqcrc2, Uqcrh, Use1, Vdac2, Vdac3, Vim, Vps51, Washc3, Wdfy1, Wls, Ybx1, Zc3h15-ps3,
Zfp36l1, Zfp36l2, Zfp469

Down-regulated or lower (272):
Atp5mc2, Idh3g, Umod, Fmo1, RGD1563521, Ppp1cc, Smc1a, Thada, LOC685548, Prodh2, Nudt16l1, Cth, Aldh6a1, Acy1, Psma6, Sesn1, Gstp1, Adprs, Nit1, Prss8, Hacl1, Nedd4, Akr1a1, Mcee, Galnt11,
P4hb, Calm3, Alas2, Slc22a18, Apcs, Ptgds, Defb1, Cisd1, Mgat3, Iah1, Ppp1ca, Pitpnb, Ldhd, Cope, Cpeb4, Uso1, Hbs1l, Prdx2, Plau, Pgam1, Atp6v1c1, Dhrs1, Hnmt, Psmd3, Dusp3,
Tubb4b, Cyb5a, Psme1, Anapc15, Ywhah, Pnrc1, Itm2c, Pyroxd2, Ppa1, Zfp746, Elovl1, Sumo3, Bsg, Degs1, Slc7a12, Igsf11, Npm1, Nrep, Bcas2, Cotl1, Sdhb, Upb1, Mcrip2, Luc7l2, Gstt3,
Folr1, Pgk1, Slc39a8, Acadl, Atp6v1a, Fam120a, Churc1, Psat1, Map4k3, Agxt2, Ndufs7, Gadd45gip1, Prdx1, Ctsl, Mrps16, Tgm2, Fh, Tmem126a, Mtch2, Tuba1b, Pnp, Txnip, Rab11b, Nap1l4, Vps29,
Abcb10, Kcna2, Psma1, Farsb, Dpyd, Bmal1, S100a4, Amacr, Copb2, Sccpdh, Immt, Psenen, Gpx8, Cdc42, Rpl39, Csde1, Acsl4, Rbis, Higd2a, Dnttip2, Acta2, Fads1, Cox7b, Tnc, Rab17,
Tmem134, Cstb, Scoc, Pgap6, Ube2z, Cxxc5, Banf1, Tardbp, Srsf5, Lrrfip1, Kgd4, Cops9, Sytl2, Mpc1, Ets2, Flna, Echs1, RT1-Da, Clpx, Xpo1, Timm21, Aadat, Sostdc1, Gdi2, Rin2,
Eif5, Cpq, Csad, Plpp2, Akr7a3, Serf2, Ptpn23, Ces1c, Pdzk1ip1, Snx5, Copz1, Btf3, Fbxo9, Txn1, Macrod1, Fbh1, Pole4, Cycs, Epcam, Pdia3, Egf, Dio1, Tprg1l, Slc25a3, Mal2,
RGD1565157, G0s2, Mbd3, Hao2, Cd63, Cyp4a8, Swi5, Abhd14b, Arl2bp, Prkra, Atp6v0e2, Mrps25, Rpl6, Trappc1, Lactb2, C18h18orf32, Pdcd6ip, Mrpl15, Fbxw5, Ei24, Grhpr, Cndp1, Bri3, Ddx6, Gnb1,
Dus1l, Ndufaf8, Ndrg1, Prph, Nudt18, Acot9, Xylb, Ethe1, Hibadh, Klk1b3, Ogfrl1, Selenbp1, Tmem205, Bdh2, Trim28, Pdk2, Sft2d1, Atp5f1d, Cops4, Jun, Taldo1, Thnsl2, Tomm22, Psmb7, Slc16a1,
Tmem147, Gsta2, Slc3a1, Ncln, Cpt1a, Bola3, Slc38a3, Ddx27, Mrps7, LOC302085, Eif4g2, Atp1b1, Ube2f, Gatm, Dpp7, Snx3, Tmem223, Mrps5, Psph, Coa5, Phb2, Psmb10, Dram2, Atp6v0b, Aspa,
Bckdhb, Bnip3l, Dstn, Lcp1, Crtap, Pts, Ldha, Kifc1, Slc2a5, Fibp, Pfdn5, Mrpl28, Papss1, Sae1, Hoga1, Vapb, Erp29, Sdhd, Slc6a18, Slc45a3, Pbld1, Abcb6
